BRD-K88378636_withaferin-a_HME1_3_h_10_um
Homo sapiens, Harmonizome dataset LINCS L1000 CMAP Signatures of Differentially Expressed Genes for Small Molecules

Set type: small molecule perturbation
Association: gene-small molecule associations by differential expression of gene following small molecule perturbation
Measurement: gene expression by L1000 assay

Increased expression (50):
FOS, NR4A2, ASNS, CYP1B1, TBC1D9B, CHAC1, GAS1, LDB2, NRN1, SIK1, HSPA1A, CXCR4, SELENOW, 1060P11.3, FGFR2, TMEM97, PPOX, PRKCB, ALDH1A2, MGLL, TUBA1A, SUV39H1, DDIT4, TSPAN13, NETO2,
ABCC5, PSPH, IGL, FOSB, NR4A1, CLDN10, ZFP36, UCP2, TSC22D3, FUCA1, HBB, GUSBP11, ATF3, GDF15, HSPA6, CETN3, EGR3, EGR1, NFIL3, GPNMB, IVNS1ABP, DNAJB1, NPY1R, LMO2, BTG2

Decreased expression (74):
ACKR3, ACTR2, ADAM28, AKR1B10, AKR1C1, AKR1C2, AKR1C3, ALOX5AP, BIRC3, CBLB, CCL20, CD24, CD58, CLIC3, CLTB, CRIP1, CXCL2, CXCL3, CXCL8, DCK, DSC2, EMP1, EMP2, ETS1, F3,
FCGBP, FERMT2, GABPB1, GCH1, GJA1, GRB10, HIPK3, HMOX1, ICAM1, IFNGR1, IL32, IMPA2, ISG20, ITGAV, JAG1, KLHL21, LCN2, MAP2K3, MAP3K8, MMP9, NAB1, NDRG1, NFKB1, NFKBIA, PLOD2,
PPIF, PPP1R2, PSME4, PTX3, RELB, S100P, SAMD4A, SDC4, SERPINA1, SERPINB5, SERPINB9, SMAD7, SPHK1, SPINK1, SULF1, TFF1, TFF3, TM4SF1, TMEM45A, TNFAIP2, TNFAIP3, TRIM16, UGDH, YAP1
